Organism: Homo sapiens
Source: Enrichr library LINCS L1000 Chem Pert
Set type: genes differentially expressed after treatment with a drug or compound
Resource: https://clue.io/

Up-regulated or higher (250):
AASS, ABCA1, ABR, ACO2, ACTG1, ADAM11, ADH5, AK2, AKAP8L, AKAP9, ALDH3A2, AMACR, AMPH, ANGPTL2, ANK1, ANKRD10, ANKRD12, ANKRD36BP2, AP2S1, APOE, APOO, AQP1, ARC, ARHGAP28, ARHGAP35,
ARHGEF3, ARL6IP1, ARRB2, ASRGL1, ATOX1, ATP11A, ATP1A1, ATP2C1, AURKA, AURKB, BAP1, BATF, BBX, BCLAF1, BIN2, BNC2, BSPRY, C11orf71, C1QA, C1QB, C2orf42, C5, C6orf62, CACNG4, CACNG5,
CALM3, CALU, CAMKK2, CAPN10, CAPZA2, CASQ1, CAST, CAT, CCDC59, CCKBR, CCL25, CCND1, CCR9, CD8B, CD93, CDC40, CDH15, CDKN1C, CENPS, CFH, CHMP1B, CLCC1, CLN3, COIL, COL1A1,
COL4A3, COPZ2, CPD, CTF1, CTRL, DCUN1D4, DDC, DDX28, DERA, DICER1, DMD, DNAH9, DNAI2, DPM2, DSG2, DUSP5, DVL1, EDEM3, ELOVL2, EN1, EOLA1, EP300, EPS8L1, ERC2, ERG,
ESR1, ESS2, ETV2, EZH2, FAAP100, FBL, FBXL12, FLJ42627, FOXC2, GABRB3, GAPDH, GLO1, GLP2R, GLRX3, GNRHR, GPR107, GPR22, GRIK2, GRTP1, GSTM1, GTF2H2B, HCRT, HEMK1, HERC6, HIC2,
HIGD1B, HIGD2A, HLF, HLTF, HNF4G, HOMER2, HOXA1, HSD17B11, HSP90B1, HYMAI, IFNA2, IGHM, ITGA2, ITGB3, IVNS1ABP, JAK3, JPT2, KERA, KIAA0319, KIF15, KIF5B, KIF5C, KNL1, KXD1, LAMB4,
LAP3, LIMCH1, LOXL3, LRPAP1, LSM14A, MAGOHB, MAP2K3, MAPRE3, MELK, MNAT1, NABP1, NAXD, NOTCH1, NQO2, NR0B1, NR0B2, NR2F6, NREP, NUDT21, OPRM1, OR10H2, PAGR1, PHGDH, PLCE1, PLP1,
PLS3, PLSCR2, PLXDC1, PLXNA1, PLXNB1, PMM2, PNLIPRP2, PODXL, POLD4, POLG2, POLR2J, POP5, PPAN, PPP1R14B, PRCP, PRKAG2, PRPF18, PRX, PTK2B, PTMA, PTPN18, PTPRC, RAD50, RAD51C, REEP5,
REG1CP, RFPL2, RFX1, RFX5, RHOV, RIMS2, RITA1, RNASEH2A, RREB1, SERPINB3, SH3BP5, SIKE1, SIRT3, SLC19A4P, SLC22A1, SLC26A1, SLC29A1, SLC30A10, SLC35E2A, SLC38A6, SMNDC1, SOD2, SOX11, SPINK2, SPN,
SPPL2B, SQLE, SRC, SRGN, SRPK3, SSTR3, STUM, SYNGR3, TAF4, TCERG1, TCP10L3, TMT1A, UBE2C, UBE3B, UBQLN2, UTP14A, UTP25, VEGFA, WASHC3, YJU2, ZC3H7B, ZNF512B, ZNF586, ZXDB, ZXDC

Down-regulated or lower (101):
- ACOT7 (acyl-CoA thioesterase 7)
- ADCY9 (adenylate cyclase 9)
- ADGRB3 (adhesion G protein-coupled receptor B3)
- ADK (adenosine kinase)
- AGK (acylglycerol kinase)
- ALG6 (ALG6 alpha-1,3-glucosyltransferase)
- AP1S2 (adaptor related protein complex 1 subunit sigma 2)
- ARHGEF4 (Rho guanine nucleotide exchange factor 4)
- ARIH1 (ariadne RBR E3 ubiquitin protein ligase 1)
- ARL3 (ARF like GTPase 3)
- ART3 (ADP-ribosyltransferase 3 (inactive))
- ASB1 (ankyrin repeat and SOCS box containing 1)
- ATP2C1 (ATPase secretory pathway Ca2+ transporting 1)
- ATP9A (ATPase phospholipid transporting 9A)
- B9D2 (B9 domain containing 2)
- BABAM2 (BRISC and BRCA1 A complex member 2)
- BCAT1 (branched chain amino acid transaminase 1)
- BLVRA (biliverdin reductase A)
- BNIP3L (BCL2 interacting protein 3 like)
- CAPNS1 (calpain small subunit 1)
- CARMIL1 (capping protein regulator and myosin 1 linker 1)
- CCDC33 (coiled-coil domain containing 33)
- CCDC40 (coiled-coil domain 40 molecular ruler complex subunit)
- CCR1 (C-C motif chemokine receptor 1)
- CFLAR (CASP8 and FADD like apoptosis regulator)
- CLUL1 (clusterin like 1)
- COPB2 (coat protein complex I subunit beta 2)
- CSPG4 (chondroitin sulfate proteoglycan 4)
- CSTF1 (cleavage stimulation factor subunit 1)
- CYLD (CYLD lysine 63 deubiquitinase)
- DAXX (death domain associated protein)
- DCPS (decapping enzyme, scavenger)
- DDX3X (DEAD-box helicase 3 X-linked)
- DHRS2 (dehydrogenase/reductase 2)
- DKFZP434A062 (uncharacterized LOC26102)
- DNAH3 (dynein axonemal heavy chain 3)
- DSCR4 (Down syndrome critical region 4)
- DUSP1 (dual specificity phosphatase 1)
- DYNLL1 (dynein light chain LC8-type 1)
- DYRK1B (dual specificity tyrosine phosphorylation regulated kinase 1B)
- EBP (EBP cholestenol delta-isomerase)
- EGFR (epidermal growth factor receptor)
- EHBP1 (EH domain binding protein 1)
- ELK1 (ETS transcription factor ELK1)
- ELMO1 (engulfment and cell motility 1)
- ERLIN2 (ER lipid raft associated 2)
- EYA2 (EYA transcriptional coactivator and phosphatase 2)
- FEV (FEV transcription factor, ETS family member)
- FFAR2 (free fatty acid receptor 2)
- FLJ20712 (uncharacterized FLJ20712)
- FXYD6 (FXYD domain containing ion transport regulator 6)
- GNA12 (G protein subunit alpha 12)
- GPRC5B (G protein-coupled receptor class C group 5 member B)
- GUCA2B (guanylate cyclase activator 2B)
- GUF1 (GTP binding elongation factor GUF1)
- H2AC8 (H2A clustered histone 8)
- H2BC8 (H2B clustered histone 8)
- HCN2 (hyperpolarization activated cyclic nucleotide gated potassium and sodium channel 2)
- HERC2P3 (HERC2 pseudogene 3)
- HFE (homeostatic iron regulator)
- HLA-DMA (major histocompatibility complex, class II, DM alpha)
- HOXA6 (homeobox A6)
- HPCAL4 (hippocalcin like 4)
- ID4 (inhibitor of DNA binding 4)
- IDH1 (isocitrate dehydrogenase (NADP(+)) 1)
- IDH2 (isocitrate dehydrogenase (NADP(+)) 2)
- IL6 (interleukin 6)
- JADE2 (jade family PHD finger 2)
- KCNJ16 (potassium inwardly rectifying channel subfamily J member 16)
- KIAA0509
- KRAS (KRas proto-oncogene, GTPase)
- KRT16 (keratin 16)
- LHCGR (luteinizing hormone/choriogonadotropin receptor)
- LINC01565 (long independently transcribed non-coding RNA 1565)
- LMX1B (LIM homeobox transcription factor 1 beta)
- LSR (lipolysis stimulated lipoprotein receptor)
- MAPKAPK2 (MAPK activated protein kinase 2)
- NRAS (NRAS proto-oncogene, GTPase)
- NUS1P3 (NUS1 pseudogene 3)
- OXA1L (OXA1L mitochondrial inner membrane insertase)
- PCM1 (pericentriolar material 1)
- PGRMC1 (progesterone receptor membrane component 1)
- PPP1R17 (protein phosphatase 1 regulatory subunit 17)
- PSME2 (proteasome activator subunit 2)
- RAC2 (Rac family small GTPase 2)
- RECK (reversion inducing cysteine rich protein with kazal motifs)
- RTN2 (reticulon 2)
- SEC61A2 (SEC61 translocon subunit alpha 2)
- SESN1 (sestrin 1)
- SNTB2 (syntrophin beta 2)
- STAT5B (signal transducer and activator of transcription 5B)
- TLE6 (TLE family member 6, subcortical maternal complex member)
- TP53BP1 (tumor protein p53 binding protein 1)
- TSR3 (TSR3 ribosome maturation factor)
- TXNL4B (thioredoxin like 4B)
- UFM1 (ubiquitin fold modifier 1)
- ZNF862 (zinc finger protein 862)
- ZSCAN12 (zinc finger and SCAN domain containing 12)
- ZSCAN16 (zinc finger and SCAN domain containing 16)
- ZYX (zyxin)
- ZZEF1 (zinc finger ZZ-type and EF-hand domain containing 1)

Gene list: CPC012 A375 6H-st056792-10.0
